Organism: Homo sapiens
Source: Harmonizome dataset Carcinogenome Chemical Perturbation Carcinogenicity Signatures
Set type: small molecule perturbation
Association: gene-small molecule perturbation associations by differential expression of gene following small molecule perturbation
Measurement: gene expression by L1000 assay

Increased expression (1000):
FOXO4, HMOX1, P4HA2, ABHD4, GOLGB1, DNAJB2, NUCB2, WIF1, LRP10, PIK3R3, CNRIP1, AGR2, TM9SF3, MAP7, PROS1, CALCOCO1, GABARAP, IGF2R, PHF21A, SQSTM1, GCC2, DSG2, VAT1, NCK2, TM9SF2,
GABARAPL1, SKIC2, TRAK2, MYLK, SYF2, NUDT9, GFPT1, PRAF2, ULK1, CTSA, INTS3, OS9, ST6GALNAC2, PRCP, GRN, ECH1, CEBPA, HSPA1A, HDAC5, CLTC, LPGAT1, PTPN6, LOC128125814, ERBB3, FAT1,
UBQLN2, ITFG1, ORAI3, VPS11, SNX6, PRSS23, PHIP, S100A4, ATP6AP1, SARAF, TMEM59, PIK3C2B, BAZ2B, BSDC1, DNAJB1, QPRT, FBXW4, CCDC92, PDXDC1, PBXIP1, RNF103, GNAI2, VAV3, CALU, GSTZ1,
BAG6, SLC2A10, PLA1A, VWA5A, ARFIP2, WBP1L, MBTPS1, NUP133, DECR1, MED23, MAP2K5, NBR1, FIG4, ST13, STAP2, HSPA1B, PLA2G4C, TMEM94, HDLBP, PLCD1, WHRN, TSC1, NUMA1, KDM5A, UBE2L6,
WDTC1, PINK1, PAMR1, CTDSP2, ACTMAP, UFC1, PTOV1, CCNB2, ATG2A, ATP9A, WIPI2, ATG13, HSPB1, LMBR1L, HOXC11, UBE4B, ATG14, SNAP25, KLHDC2, MYL6B, INPPL1, RETREG3, ERCC5, MINDY1, GHR,
YPEL5, IST1, GAK, SERINC1, HMG20B, CDIPT, CIRSR, PNRC1, SATB1, SPAG7, FXR1, NCSTN, CCDC28A, CADM1, SYNE2, KLHL21, AGBL5, SULT1A2, PSG2, COL21A1, HSPA8, UBE2H, SPSB3, NUPR1, YIPF3,
ATP6V1E1, MTCH1, DDR1, CACFD1, TTC17, TMUB2, ELSPBP1, MAP1LC3B, HECTD4, ABCC5, HOXA5, APH1B, RAP1GAP, PDIA3, CLN3, RCN1, SH3BP5, TBC1D15, AP1G1, UBE2Q1, ADGRG1, CUL7, ERCC3, MCOLN1, TRIP12,
GBA1, LMBRD1, HERC1, PERP, CCPG1, MINPP1, RGL2, CDPF1, PDCD4, EGF, KLHL24, HS1BP3, BNIP3L, IRF6, GPX4, HSD17B14, LAMP1, DENND4C, ZNF292, SERINC3, VPS35L, PIP5K1C, ARMCX3, DNAI4, TSGA10,
UGGT1, KLHL25, KCNK1, TAX1BP1, TP53BP1, CDKN1B, ZMIZ1, HSPB8, VPS9D1, FAXDC2, CNPY3, TMEM127, TCF15, ZNF384, PLEKHM2, DDX42, PCBP3, DAB2, DNASE2, MMAB, CNNM2, ARID4B, PIK3C2A, STIM1, MXD4,
EFEMP2, PLXNB2, SLC27A3, COPG1, CTSV, CEP162, SFTPA2, PDK2, ING4, SHC2, GNS, UFM1, CRISP1, B4GALT4, PDLIM1, EEIG1, GOLPH3L, KLK1, DDB2, NBAS, ROPN1B, ADAM7, EMC3, EFHC1, ELF5,
RGPD8, SF3B2, STX8, PRKCSH, TMEM45A, BTN2A2, TCF25, GALNS, GPRC5B, DNAJB4, RAB26, GDPD5, HEXA, JAM3, YIPF1, VPS39, PHF1, DDOST, NANOS3, FAM53C, ITGAV, PLA2G15, ABCA5, UBA7, PXDC1,
PSG7, USP9X, NCALD, ZNF212, CD96, FAM110D, PHF3, ADI1, KIR3DL3, GRIP2, MYO6, KIF3B, ATG9A, SMPD3, GIGYF2, CYP4F12, CHD4, KDM5B, RABEP2, PGAP6, BECN1, ESYT1, MYO7A, CASP9, MAN2B2,
CRYAB, ZC3H11B, PUM1, DENND2A, JHY, TBX2, DENND2D, NPC1, ARHGEF17, CLCN3, ZNF446, WSCD1, NSG2, FDXR, SUN2, NCOA1, MFGE8, CDK19, OSBPL2, CLK3, HECTD3, EPPIN, SMIM29, CCL22, POF1B,
GLB1, COPB2, STX5, DNAJA4, TSPY2, NFKBIL1, ZC2HC1C, PLIN2, LMF2, WIPF2, PTPN7, PLOD1, ANKZF1, OGA, KEL, SLC30A3, EDDM3A, RETREG2, MFSD6, GOLGA4, NDEL1, TIMP2, VPS41, BEST1, IFT20,
WFS1, PCM1, OVOL2, PHKA1, UBXN7, UNC50, TMEM212, EIF3L, LRRC41, ANKMY2, GCC1, TUFT1, COL1A2, ITM2B, TBC1D3G, COL2A1, KLHDC10, PNPLA2, STXBP2, STAT2, MAN2B1, AFTPH, WIPI1, ADGRE5, YTHDC1,
BCORL1, ZNF536, ATF7IP2, INSL4, SLC11A2, IGF1R, DOCK1, USP47, IGFALS, PROZ, TTC38, ARMCX5-GPRASP2, RAB25, KATNIP, NAV2, SLC1A6, SIRT2, SYNRG, NISCH, ARHGAP17, WIPF1, KIR2DL5A, NR3C1, CASP7, CDKL3,
GRHL2, IGBP1, RRAGC, FMOD, CCNG1, COPB1, KCNJ6, LITAF, RDH16, LNX1, ARID3A, UBR2, MCOLN3, COLGALT2, DHX40, EP300, FUZ, APOD, DKK3, RAB17, ARHGEF5, FURIN, DNALI1, TSPYL2, ARHGEF10L,
ASB8, MBD5, RNF40, TERF2IP, MLYCD, ROCK1, ITPR2, ACBD3, TSKU, P4HTM, LRRC1, DAZAP2, HERC2, NADSYN1, DEFB126, P4HA1, UBXN6, ELAPOR1, ITGB3, SFXN3, ARID5A, PSMD4, C2CD3, FAM114A1, KDM6B,
FAM174B, HMGCL, RDH5, COL9A2, SEC24B, MANBA, CHIC2, SPACA9, TFAP2C, CD5L, CANT1, USP48, HBP1, CHD8, SLC35E2B, BRAF, CUTA, PI4KB, SIK2, CDK18, FASLG, TRIM62, POLD4, NOP53, HSP90B1,
COX7A1, MBNL2, CRELD1, NCOR1, STAB2, KCNJ2, MLLT11, CDC50A, NXF2B, DNAI1, HECA, SMARCC2, LAMP2, PPP1R11, RAB13, DDR2, PHKB, ROM1, PSG4, OSBPL9, FAM13B, P2RX4, ZNF280A, ACKR5, GABARAPL2,
MYL6, YPEL1, SNAP23, NHLH1, C6orf89, UBXN1, DHX32, ARHGEF12, ADAM28, GTF3C1, PLA2G6, TUG1, RAB5B, ZSWIM8, CYP39A1, VPS13C, MKNK2, MAGEH1, HMGN3, TFIP11, ACTL8, KTN1, RAB1B, TEAD3, REPS2,
CNOT1, DNAJC3, HEXB, PIGT, ZMAT3, PLEKHS1, LARP6, PLEKHF1, DST, CNTLN, MAT1A, PPFIBP2, RORC, CHPF2, DCTN1, NPFFR1, PIK3C3, TMBIM6, GDF5, ZNF638, LOC122526780, PLXND1, DCTN2, ADAMTS5, ITGAL,
OR7C2, CUL4B, LGMN, VPS52, SEMA5A, PLPP2, LTBP1, APOL2, DOK2, RGPD2, LAPTM4A, CRISP3, DYSF, RLF, CLSTN3, ZNF165, ABCB6, SCCPDH, ROBO1, CYB5R2, GPR107, RIOK3, OFD1, AP5Z1, IP6K1,
IL1RAPL2, CETN1, GPR143, SSUH2, CXADR, SCPEP1, OGDHL, RB1CC1, PADI2, OR51E2, DNAH7, SASH1, RND3, APLP1, PIWIL1, BBC3, HMX1, COL4A4, MMP25, WDR26, COX7A2L, CANX, NDRG4, TMEM254, INPP1,
SSR2, PYHIN1, GLRB, LLGL2, SUPT5H, RNF122, PIGU, CCS, FSCN3, GALC, SSBP2, APBB1, ERP29, BBS9, TMED3, EIF4B, PLEKHO2, GSDMB, DAPK2, PBLD, MPPE1, PPME1, MANSC1, CLU, FARP1,
MAGED2, MAP3K12, PNKP, INSR, GSE1, NRCAM, NCAPD2, PLA2R1, GTF2I, COG4, NXPE4, SRP14, TULP4, TRPV5, MNX1, EIF2AK1, PKIG, SSR4, TCTN1, TTC28, USP11, N4BP2L1, HGSNAT, DYNLT3, TPST2,
KCNJ10, UFL1, MYO1D, RALGDS, IFRD1, DYNC1LI2, B4GAT1, PIK3C2G, CTSF, FAM117A, BTBD3, HSPA6, UTY, RBM5, SYT17, TLX1, TDRD1, PRPF8, GPKOW, TRIM11, EIF2AK3, PLCB4, FAM8A1, OAZ2, SSH3,
ARFGAP3, TBC1D22A, GPR176, TCIM, DNAL4, WHR1, CYB5R1, ERO1B, AAMDC, PRR13, EXOC3, CALCOCO2, APOL1, RIPPLY3, TNKS2, SYNPO2, SUCO, COLEC10, LDAF1, KIAA0513, CDC50B, CFAP45, LCAT, LOC124906741, PLOD3,
MKLN1, TSPAN13, SLC16A4, COPA, VIPAS39, MCCC1, ENTPD2, SPAG16, FRYL, TCIRG1, HSPA2, OLFML2A, BSN, ATG2B, SEC14L4, PARP6, SLC67A1, LMAN2L, RCE1, RPS27L, IL2RB, AKAP9, BLOC1S1, SVEP1, TMEM50A,
SOX10, SIM1, KDM3A, CAPN6, QPCT, KIAA0319L, SEL1L, CHMP1B, SOD3, TSNAXIP1, HP1BP3, ARID5B, AMOT, TBXA2R, PAX6, COL15A1, DNASE1L3, CD160, OSER1, BRS3, ARAP1, PLPP1, RING1, BPTF, TBC1D19,
FKBP6, FRK, DKKL1, BDKRB2, SPRING1, ULBP1, HTR6, COL11A2, GRM6, SRD5A2, SCYL2, FBLN2, SLC9A5, KIF16B, GNE, ACAP2, VPS26A, ACAD10, NINL, ATP12A, GNL1, HIVEP2, IFI6, PHF8, BRD2,
GPX5, PTEN, OVGP1, SENP2, CTF1, BSG, VPS50, WAPL, SYT12, CORO1B, ACAA1, MTMR3, VPS13B, GABRP, GRIA1, WDR59, GRAMD1C, MAP2K6, FLT4, TUT7, STON1-GTF2A1L, PCDHGB5, UBXN4, ZBBX, ENTPD7,
CXXC4, EDDM3B, TRANK1, NMBR, SH3YL1, DCAF8, NLRX1, CSNK2B, SEC14L5, MARK4, ATP6V0C, CLCN7, CRAT, TGFBR3, AACS, TMEM144, IFNA13, NLRP4, PHTF1, LRRC49, JUND, CD63, EIF2D, PPP1R9A, PSG6,
ANXA13, MAGEA9B, MMP3, GRAP2, MISP, ART4, POMT1, TJP3, GNLY, ABL1, MOSPD2, GBP2, EPCAM, CRISP2, H3-3A, CYTH2, DYRK1B, TCF7, PSG3, FABP3, MAPK8IP3, GREB1L, RHOQ, CXCL6, GRIN2C,
HERPUD1, ZNF358, ADAR, CMTR1, TMEM140, TACR1, STAG3, MYO5A, PGCKA1, NFE2L1, TSC2, SIX3, UBR4, PRKRIP1, ITGA10, ERBB4, ITPRID2, PGM3, AVPI1, ACD, WDR44, CCDC9, VCX3A, PBX1, ARHGEF7,
CD244, TIE1, DYNLRB1, OR7A5, SEC31B, H2BC21, EML1, BRD8, DIP2A, WDR83OS, SLC38A2, GATA3, SMR3B, GPR52, EMID1, ADGRD2, ADAM17, MYO1E, CAB39L, ADAMTS9, EFNA1, DDX25, GDAP2, CRYGB, VPS8,
WDR33, TMEM214, PSG5, PRSS8, WRNIP1, CCSER2, SCGN, MMADHC, ITSN2, KCNK10, CLSTN1, TCP11, PPM1H, ACAP1, PCDHGB6, ZNHIT1, TEK, MUC13, RUFY1, VPS4B, OSBP, ZBP1, ZFHX3, TBC1D2B, C2CD2L,
NNT, BCO1, ZER1, INPP5K, GAA, IRS4, CCNG2, ACADVL, RFX7, RNF10, PIK3IP1, WBP2, CRYBB1, NPHS1, UST, TTLL10, CNPY4, CYP2C19, NFASC, EFCAB14, NUCB1, SMCP, MICALL2, KCND1, TRIM8,
CLDN8, ERN2, S1PR5, ATP2C1, SART1, HSPA5, CBFA2T2, CCDC186, TSPAN15, SLC10A1, GJB4, PSG9, ZNF12, KAT6A, CSTPP1, P3H1, SNAPC2, CHGA, PNKD, ZNF175, MMUT, CHP2, HOXA3, OPRPN, KRT85,
EGFL7, CSPG4, IL21R, DRC3, B3GALT4, PTCRA, ATP2A3, MARF1, TEX15, HNF1B, ZNF646, AGPAT4, AAMP, ARIH1, CHST1, GRM3, DIPK2B, DLEC1, PDE1B, DRD1, PRR14, PAPPA, ZIM2, G6PC2, CEL

Decreased expression (1000):
C1QBP, TMEM109, RPIA, FABP5, MSN, CYCS, MYC, TSEN2, RUVBL1, POLE2, NOP16, CD320, TIMM9, CDC45, PDSS1, EBNA1BP2, DPH2, MRPL12, PAFAH1B3, MRTO4, PPRC1, ELOVL6, PSMG1, RRS1, NME1,
PCNA, POLR1G, BCS1L, ACOT9, SLC25A32, MCM3, ADRB2, NUP93, SRMS, MTERF3, DCK, PAK1IP1, G3BP1, SIGMAR1, IPO4, ABCE1, NPM3, CCND3, BYSL, ENOPH1, TIMM23, PUS1, DKC1, PUS7, POLG2,
DUSP6, FAM216A, CCDC86, MCM10, CISD1, RPP40, UCHL5, BOP1, PRPF4, EEF1E1, NOLC1, MYBL2, ACOD1, TWNK, MRPS2, CDK4, PWP2, MAK16, CBR1, NXT1, TIPIN, HAUS7, GART, PYCR3, WDR12,
GRPEL1, PFAS, DDIT4, EXOSC5, FXN, IER3, LOC128966622, WDR77, ENTR1, WDR43, PFN1, POLE3, FOSL1, MRPL15, PYCR1, MRPS7, PRMT5, MRPL16, FASTKD3, ICAM3, NHP2, SPRY4, CDCA4, MTFR1, INPP4B,
RABEPK, MYCBP, DNTTIP2, CDC6, AARSD1, POLR2K, PSME3, SLC35F2, WDR3, TRAP1, GTF2A2, MRPL3, GEMIN4, ATP5MC1, PA2G4, GLRX2, NLE1, CUTC, FEN1, WDR74, RIOX2, TRMT61B, GFOD1, RRP9, NOP56,
LCMT2, NAT10, TRAPPC4, MECR, GNL3, NOL11, GADD45GIP1, PRMT3, PARP2, TIMM8A, IFRD2, RSU1, PDCD5, MRPS17, ZNF274, MCMBP, PGAM4, TTC4, PPY, TOMM40, MTPAP, MRPL58, DNM1, LBR, PRMT1,
SUV39H1, DCTD, ISOC1, VRK1, MCUB, UBE2N, AK8, LSM6, AIMP2, NDUFAF1, MRPL35, PYGL, QTRT2, MIS18A, TUBG1, DSCC1, PYDC1, RMI1, RXYLT1, FTSJ1, MRPL39, NDUFB6, EZH2, EIF2B3, CEP83,
OXLD1, OIP5, TMEM126B, TMEM160, MRPL4, CTPS1, SPPL2A, METTL1, NDUFAF4, MAT2A, HSD17B10, NUP85, SRSF2, TARBP1, RRP15, GCSH, UBE2G2, ETV4, RPA3, NFIL3, GAR1, TRIP13, MRPL17, TEX10, LOC124905557,
ADISSP, ELAC2, MPHOSPH6, EREG, MAD2L1, TIMM8B, GINS2, LBHD1, DSN1, CENPX, INTS12, ALDOC, MCM6, ITGAE, RRP1B, PUF60, CLPP, SDHAF3, NAA10, SLC37A4, CDC25A, OGFOD1, DNMT1, CRLF3, DCTPP1,
TFB2M, SLIRP, PAXIP1, CFAP298, HNRNPAB, PPA1, NAA15, DUSP4, NDC1, GEMIN2, RIOX1, RPUSD2, POLR3K, NIP7, UBIAD1, COASY, GINS1, EIF4E, PAICS, CETN3, PAGR1, PMS1, SURF2, SDHB, FKBP5,
AGPAT5, AK4, TK1, OXA1L, GPD1L, DPM2, GTPBP3, PSRC1, NLRP2B, BRIX1, GTF2E2, HMOX2, RFC2, NTAQ1, PLGRKT, POLA2, DTL, ERCC6L, POP5, NSMCE4A, EXOSC4, ANXA7, RFC3, CDC7, COA4,
MRPS16, IRAK1, TAF1A, TIPARP, NPR2, ITGA6, ADSL, SDAD1, LSM7, DHFR, PAM16, ANXA3, HDHD5, NAE1, SNRPD2, DHODH, APOO, SEH1L, NOC3L, POGK, FAAP100, SRSF3, ABCF2, PARP1, BICD2,
POLR3G, ACYP1, IMP4, ZNF593, TOE1, PCCB, FGFBP1, URB2, RRP7A, SRSF7, GEMIN6, HEMK2, SLC5A6, EXOSC2, ASB13, YRDC, PPARG, EHD4, POLR2I, DAZAP1, ALG3, IMPDH1, POLR2H, SELENOT, ATAD3A,
TXNDC9, POLR2D, ABT1, SMYD5, CLN6, MCM5, TMA16, SNRNP40, HMGA2, MTHFD1, EXOSC9, CSTF1, PUM3, KIFBP, MRPL42, BZW2, STMN1, ACTR5, NT5DC2, POMK, TEFM, MRM2, LYRM1, EIF2S1, DUS1L,
VBP1, MRPS34, RWDD2B, NOAZFP, DONSON, BCCIP, AK2, ANAPC10, TMX1, LRRC20, GPN3, PRR7, LINC02762, SRRD, PHB1, DDX39A, RSAD1, APRT, NOP2, ZNHIT2, ARHGDIB, APEX1, PDCD11, PSMA3, POP7,
WDHD1, PRR3, WDR4, AGMAT, ACOT7, AUNIP, LSM4, DDX56, GMPPB, PPP1R14B, PRPF19, HSPA14, DLAT, DNAJC9, ZNF551, UMPS, SLC39A4, THUMPD2, SETMAR, COQ2, TMEM147, PFDN2, DTYMK, MTRR, CSE1L,
LOC128966597, TCTA, MCM4, TRA2B, AK6, SMARCA4, TBCCD1, NARS2, EMG1, PCDHB11, PALS2, NOL8, TMEM267, MRGBP, MCUR1, RPRD1A, PNPO, NFKBIA, CCT5, ZNF22, APEH, LSM5, TIMM10, SCARB1, JPT1,
EGR1, DNPH1, PNO1, CCNA2, PDF, SNRPG, CENPS-CORT, LSM2, PSME2, RFC4, TFB1M, NUDT6, AASDHPPT, ZBTB24, MCAT, PHLDA2, GTPBP4, ETV1, METTL2A, FBL, DIMT1, EEF2KMT, DDX10, SEPHS1, TCOF1,
NME6, TUBB6, SNRPF, SNRPB, TDP1, RIDA, LRRC59, HEATR3, ARHGDIA, SPOUT1, TNFRSF12A, COQ3, CAB39, UPP1, JADE2, RBFA, PSMD12, ACY1, TUBGCP5, GPS1, TTI1, AIDA, LIAS, POLR1E, HGH1,
PREB, SS18L2, RAN, COMMD10, ERCC2, CCDC51, MRPS31, PALB2, RPL39L, DNAAF2, KLF2, DNA2, TIMM44, NEK4, COA7, TRIM27, UTP18, ERH, STOML2, HRAS, OXSM, POLA1, RAP1GDS1, POLR1D, SLC2A6,
DHX35, LETM1, DFFB, CHAF1B, MSTO1, NSDHL, NCLN, LRP8, GINS4, EMC6, NUFIP1, GFUS, SSBP1, RUVBL2, TCL1A, MRS2, NDUFAF3, TMEM185B, AFG2B, MRPS35, CSTA, TEAD4, SUPT16H, LRFN4, TIMM17A,
FJX1, TTC27, IARS1, ATG3, USP1, TMEM177, AP1AR, PSMC3IP, TSC22D3, ZNF587B, GMFB, NUDT1, XPNPEP1, SLC20A1, NOL7, NCS1, EMP1, MOGAT2, TMEM33, TAF4B, CDT1, PRPF31, DBR1, NAMPT, GALE,
RPP38, ARIH2, AKAP11, SINHCAF, TNFAIP8, SQOR, TUBA3E, MRPL46, HLF, TMX2, LIPT1, NUP54, NUP62, SYPL1, ASNS, POLD1, HADH, FARSA, DDX28, CKLF-CMTM1, ISOC2, PGRMC1, CILP, OSGEPL1, IMPDH2,
TRAF3, WDR18, ELOC, GATC, PSMB10, SH3D19, BRCA1, ATP5PO, SNRPA1, SNRPE, NELFCD, DGUOK, EXOSC8, FLVCR2, SYNCRIP, SUMF2, ZDHHC6, DUT, NFKB1, COG2, AKAP12, RFWD3, POLR1F, TOMM6, SAE1,
NOC2L, SMNDC1, UQCRFS1, TMEM38B, P2RY2, PPM1G, HNRNPD, ATAD2, KAT2A, FANCE, TCFL5, LAS1L, DUSP7, PSMA4, MRPL34, CYREN, PSPH, MAPKAP1, PPP1R8, CEBPD, VCPKMT, MCL1, TRMT11, PSTPIP2, PSMB3,
RPL35, FBXL6, IFITM3, SDHD, CCT2, IGF1, E2F1, TIMM13, RFC5, TMEM14B, UBE2M, OAT, DBF4, FASTKD2, ACTL6A, RPF1, ANXA2, UNG, IL4R, NOP14, PRKAG2, SSR3, RNPS1, ANKRD46, UTP6,
SRSF10, TRIB3, GTF2H4, BID, TFAM, MTAP, NUP107, MCM7, OGN, SSNA1, MRPS15, ETV5, ISG20L2, MDN1, VARS1, MID1IP1, DUS4L, USP39, MAT2B, STEAP1, PES1, TTI2, PLEKHJ1, ARMC1, SCML1,
MTCH2, SNRNP25, FXYD5, CLNS1A, UCK2, TRMT2A, LYPLA1, NUTF2, NUP37, ASF1B, GRSF1, FASTKD4, PTPN12, SRD5A1, RECQL4, ZNF7, NUDT15, HMGN1, ZPR1, MAP3K14, CDC123, LRRC40, RNF126, SMYD2, SLC25A10,
SPDL1, PLSCR1, RBL1, HSPBP1, TFDP1, YWHAH, CCDC59, CDKN3, HAT1, GET3, AP1S1, CYP2R1, LOC128966610, NIT2, CMC2, UROS, RNASEH2A, PRDX4, RAB3A, SAC3D1, SLC43A3, TMEM70, ANKRD27, HIGD1A, LYRM4,
MTHFD2, CHSY1, YEATS4, NSMF, ZFP36, MIS12, IMPA1, ZNF23, RPS6KA4, SFXN1, THOC7, CTNNAL1, COLGALT1, IPO7, TCERG1, PLAT, ACTN1, PGC, URB1, MSMO1, ZBTB18, THAP7, SRSF6, TAF9, NAA35,
TUSC2, OSGEP, CDC23, PPIH, AVEN, CCNE2, PHC2, PPIF, OPA3, BCAR3, ITPA, ALDH1B1, BCL7B, NFKBIB, INSIG1, GYS1, TSR1, SERPINB1, CCNF, CSTF2T, BZW1, EPHA2, GTPBP6, LMNB1, WDR82,
ADH5, ENO1, SACS, ACOT8, F2RL1, METTL18, EIF5, TMEM14A, BCAP29, ELAVL1, GNG10, INTS13, SLC25A11, GNB1L, NEIL3, TMEM243, SLC25A16, TOMM22, KRI1, SIVA1, ASDURF, EMC8, FAN1, PLAC8, NUP42,
TMPO, UTP25, PDCD2, ABHD10, WDCP, SH2B3, RBM28, MIURF, TUBA1C, TRMU, CNOT9, SYK, PTGS2, EIF4G1, SPC25, SNX10, ATP6V0B, ANP32E, U2AF2, CCR1, CHST10, KYAT1, EIF3J, FDX1, SLC27A5,
RITA1, MDFI, NAV3, CETN2, DCAF17, KCTD12, TRIM14, ATIC, POLD2, ANP32A, ZWINT, DDX46, PPAN-P2RY11, HPS6, NFE2L3, DHX30, ADORA2B, TEDC2, MKKS, SKA1, COMMD8, AURKB, PTCD2, SRSF1, HNRNPF,
TTLL12, HLA-DRB4, MEMO1, SLC1A3, POLR3B, TUBA1B, PCYT2, NUDT3, LOXL1, COL10A1, ORC5, RHBDF2, JMJD4, ATXN7L1, GALP, SUCLG2, B4GALT5, BCAT1, FN3KRP, NUBPL, TLR2, TBC1D2, SMAGP, MAPKAPK3, RCL1,
SLC43A1, CLPB, NOP10, CARM1, UCHL3, GSAP, GNA12, NASP, L2HGDH, SERPINB2, ANAPC15, GUF1, VDAC1, SNRPB2, SLC25A15, HMGN4, ASL, SLC25A28, RPL26L1, PRSS2, POLR3E, UTP11, GTF2H2C, PFKP, RPS6KA1,
STOML1, MTX2, NOL9, ZNF783, INPP5F, CCT6A, BIRC5, CHRDL1, UBR7, NCAPD3, GPN2, ERAL1, ARMCX5, NUP205, ORC6, GINS3, SETD6, DMAP1, ZFP36L2, ZNF696, PUDP, PTS, GTF2E1, LARP1, LDLR,
METTL8, LARP4B, MRPS33, AHCY, POGLUT1, TMEM43, LIPG, MRPL11, LIN9, SMN2, CNIH1, HTD2, SLC19A1, BLCAP, UBP1, ADO, HNRNPDL, AGK, PVR, DESI2, TUBGCP3, CPOX, RLIG1, SERPINE1, CDK2,
TUBA4A, CYTL1, E2F5, PPP2R2A, CIAO2B, PPA2, KRT81, NME2, ARMC6, LAPTM5, SNU13, NDUFA7, ZNHIT3, PRR15L, PDIA5, ITGB3BP, GMNN, ITGB1BP1, RAB28, DRAP1, RHOA, TMEM50B, ESRRA, PITRM1, GSTM5,
ACACA, MKRN2, HAUS4, IDI1, AKAP1, PRKDC, VDAC3, NAT9, ORMDL2, COQ4, ASTE1, QTRT1, RABGGTA, NFX1, AP3M2, UTP20, PRPS1L1, LACTB2, SPRY2, SFRP4, POLR3D, UTP14A, ZNF146, ZNF200, LRRC15

Gene list: CRCGN015_MCF10A.WT.HP_24H:G14
tanespimycin 3.33 um perturbation at 24 h in MCF10A.WT.HP (Carcinogenome)
